# CPC008 A549 6H-ncgc00165188-01-10.0

Organism: Homo sapiens
Source: Enrichr library LINCS L1000 Chem Pert
Set type: genes differentially expressed after treatment with a drug or compound
Resource: https://clue.io/

Up-regulated or higher (162):
AAGAB ACOX1 AFF1 ANKRD26 APAF1 APOA1 APOOL ARHGAP33 ARHGAP35 ARMC6 ATF4 ATN1 ATP11A ATP2A3 ATP2B3 ATXN10 B4GALT4 BCKDK BCL10 BRD3OS C11orf71 CALY CAPZA2 CARD8 CCDC91
CD44 CDC14A CLEC10A CMAS CNOT1 CNOT3 CNOT8 COCH COPS7B CPOX CTRB2 CXCL2 CYP51A1 DCAF11 DDB2 DKFZP434A062 DLEC1 DMAC2 DNAH3 DNAJC6 DPF2 DRD1 DTNA DYRK2 EHD2
EIF3B ENTPD4 ERG ETF1 FBXL12 FOXN1 GABRQ GAPDH HAVCR1 HEXB HSPG2 HUNK HUS1 ICAM1 ID4 IDH3A IDS IER3IP1 IFI44L IFT81 IGKC IL12A IL16 IL22RA1 ITGA2
ITGA2B ITGA8 ITGB4 ITPK1 ITPR1 JMJD7 JUN KCNAB1 KCND3 KIR3DL1 KLHL9 KRIT1 KRT19P2 LAMA2 LAMB4 LDOC1 LEPR LHCGR LILRB3 LOC100508797 LONP2 LOXL2 LYST MAP4K1 MAP4K5
MARS1 NABP1 NEU2 NFIB NOP14-AS1 NOX1 NPAS1 NPAS2 NPHS1 NPM1 NPR2 NR0B1 NR0B2 NR2E3 NR3C1 NR4A2 NR4A3 NRXN2 NTRK2 NUDT18 OGT OR10J1 P2RY2 PIGF PPFIBP2
PPIA PREPL PRKCI PRNP PROM1 PTGDR PTMA PTPRC PVALB PVR RENBP RTN3 SHTN1 SYNRG TAF1D TAF4 TAPBPL TAX1BP1 TCF12 TCF3 TGM3 TM4SF1 TM6SF1 TMPRSS3 TNFAIP8
TOX4 TRAM2 UBAP2L UBE2C UCP3 ULK2 XK ZKSCAN4 ZNF329 ZNF821 ZNF83 ZNF862

Down-regulated or lower (95):
- SLC35A1 (solute carrier family 35 member A1)
- HELZ (helicase with zinc finger)
- FLOT1 (flotillin 1)
- FPR3 (formyl peptide receptor 3)
- IL1B (interleukin 1 beta)
- UBR5 (ubiquitin protein ligase E3 component n-recognin 5)
- OSGIN1 (oxidative stress induced growth inhibitor 1)
- PIK3R4 (phosphoinositide-3-kinase regulatory subunit 4)
- PSMA7 (proteasome 20S subunit alpha 7)
- NUSAP1 (nucleolar and spindle associated protein 1)
- PLA2G15 (phospholipase A2 group XV)
- CD47 (CD47 molecule)
- CD46 (CD46 molecule)
- CASP3 (caspase 3)
- RGS5 (regulator of G protein signaling 5)
- ADH7 (alcohol dehydrogenase 7 (class IV), mu or sigma polypeptide)
- KIAA0753 (KIAA0753)
- HGSNAT (heparan-alpha-glucosaminide N-acetyltransferase)
- IPO13 (importin 13)
- DGKZ (diacylglycerol kinase zeta)
- ELAVL1 (ELAV like RNA binding protein 1)
- CYB5A (cytochrome b5 type A)
- DDR1 (discoidin domain receptor tyrosine kinase 1)
- NR1I2 (nuclear receptor subfamily 1 group I member 2)
- PLXNA1 (plexin A1)
- ANKRD10 (ankyrin repeat domain 10)
- DUSP1 (dual specificity phosphatase 1)
- FANCI (FA complementation group I)
- CRYZ (crystallin zeta)
- CISD1 (CDGSH iron sulfur domain 1)
- ICAM3 (intercellular adhesion molecule 3)
- DNAH9 (dynein axonemal heavy chain 9)
- FKBP8 (FKBP prolyl isomerase 8)
- CENPM (centromere protein M)
- DMAC2L (distal membrane arm assembly component 2 like)
- HFE (homeostatic iron regulator)
- NRAS (NRAS proto-oncogene, GTPase)
- KIF2C (kinesin family member 2C)
- CIB2 (calcium and integrin binding family member 2)
- TNFRSF4 (TNF receptor superfamily member 4)
- RXYLT1 (ribitol xylosyltransferase 1)
- FUT7 (fucosyltransferase 7)
- FBXW7 (F-box and WD repeat domain containing 7)
- CYLC1 (cylicin 1)
- EGFR (epidermal growth factor receptor)
- FOXO4 (forkhead box O4)
- APPBP2 (amyloid beta precursor protein binding protein 2)
- LAGE3 (L antigen family member 3)
- RBM6 (RNA binding motif protein 6)
- BHMT (betaine--homocysteine S-methyltransferase)
- NUP62 (nucleoporin 62)
- CTSS (cathepsin S)
- SPEN (spen family transcriptional repressor)
- GADD45A (growth arrest and DNA damage inducible alpha)
- GFPT1 (glutamine--fructose-6-phosphate transaminase 1)
- NIPSNAP1 (nipsnap homolog 1)
- APLP2 (amyloid beta precursor like protein 2)
- ARHGAP25 (Rho GTPase activating protein 25)
- CHIC2 (cysteine rich hydrophobic domain 2)
- HROB (homologous recombination factor with OB-fold)
- PLEKHH3 (pleckstrin homology, MyTH4 and FERM domain containing H3)
- ADM (adrenomedullin)
- CX3CR1 (C-X3-C motif chemokine receptor 1)
- H3C11 (H3 clustered histone 11)
- PPIL2 (peptidylprolyl isomerase like 2)
- EML3 (EMAP like 3)
- ARHGAP44 (Rho GTPase activating protein 44)
- TNFRSF21 (TNF receptor superfamily member 21)
- ASIC2 (acid sensing ion channel subunit 2)
- GABRR2 (gamma-aminobutyric acid type A receptor subunit rho2)
- CREB1 (cAMP responsive element binding protein 1)
- ARF1 (ARF GTPase 1)
- PCM1 (pericentriolar material 1)
- CEP83 (centrosomal protein 83)
- COG7 (component of oligomeric golgi complex 7)
- FAM13A (family with sequence similarity 13 member A)
- ATXN7L1 (ataxin 7 like 1)
- AGL (amylo-alpha-1,6-glucosidase and 4-alpha-glucanotransferase)
- BAMBI (BMP and activin membrane bound inhibitor)
- IFNA21 (interferon alpha 21)
- TFDP1 (transcription factor Dp-1)
- PPP1R17 (protein phosphatase 1 regulatory subunit 17)
- NCK2 (NCK adaptor protein 2)
- NPRL2 (NPR2 like, GATOR1 complex subunit)
- SPR (sepiapterin reductase)
- FKBP2 (FKBP prolyl isomerase 2)
- ZSCAN12 (zinc finger and SCAN domain containing 12)
- IL4R (interleukin 4 receptor)
- CDK10 (cyclin dependent kinase 10)
- CALM1 (calmodulin 1)
- APOBEC3G (apolipoprotein B mRNA editing enzyme catalytic subunit 3G)
- DLG5 (discs large MAGUK scaffold protein 5)
- HNRNPH2 (heterogeneous nuclear ribonucleoprotein H2)
- DMXL2 (Dmx like 2)
- ECEL1 (endothelin converting enzyme like 1)
